Gene set: GSE193258,GSE193259 5 V 15 OSIMERTINIB HUMAN
Species: Homo sapiens
Database: Enrichr library RummaGEO DrugPerturbations 2025
Study: GSE193258, GSE193259
Set type: genes differentially expressed after treatment with a drug or compound
Resource: https://rummageo.com/

Up-regulated or higher (1140):
CDHR1, C1orf216, GPR20, ZFYVE1, PRSS8, SLC66A3, RAB11FIP5, MBIP, TTYH3, TSPAN8, RND3, PLD5, GPC4, LPIN2, CRLF1, PPP3CA, LAYN, TBX3, FAM111B, CPNE4, STK38, STING1, LMF2, SLFN11, WNT10A,
NEK11, FILIP1L, TACC1, SYTL5, HORMAD1, DIP2C, KIAA0040, NAALADL2, FZD8, BEST1, MFSD6, CARS1, SOS2, KLRF1, TRIM21, BTN3A2, TNFAIP1, DTX3, NLRC5, FGD4, CFAP46, MMP24, AUTS2, DLC1, TP53I13,
CNRIP1, TAGLN, CDC42EP3, NEBL, BTBD6, FMN2, GPR27, EDEM2, MSRB3, SKIC2, DDX60L, COL5A1, REEP1, DUSP8, PRDM5, RASGEF1B, SEL1L3, ABAT, RAB9B, CDC42BPG, OS9, TINF2, PGBD5, MS4A15, SLC16A14,
ABR, LMO3, UBE2QL1, SCCPDH, ECM1, EPB41L4A, PYGL, CDK6, KIF13A, CES2, PID1, DYRK1B, FSTL1, HECTD1, CYP2S1, PARP12, CRISP3, DISP2, SKIL, RUNX3, DDX3Y, FERMT2, FCGRT, STAT5A, LACTB,
HECW2, GPX8, TRPC4AP, TPSG1, CLDN1, HSPG2, PKMYT1, TRAF1, FZD10, WNT4, NRXN3, ABCA7, GPKOW, HOXD10, SLFN13, LAMA5, SLC46A3, TPPP, UNC13B, ZNF214, PLPP3, SYTL2, AQP10, CEACAM1, GKN2,
TMEM106B, NRG1, TMEM59L, CCNDBP1, ALCAM, PFKFB3, UBR7, C1GALT1, CHSY3, MMP28, CAMK2D, SUSD4, HACD2, LGALS3, CTSA, SIDT2, RASSF6, NBPF15, HEXA, PPP1R13B, CNPY4, NOMO3, TGFBR2, ID4, DYNLT3,
SGCE, APBB1, CABIN1, HERPUD2, TOGARAM1, ECHDC3, ADAMTSL5, NEXN, SPINT1, CFAP44, CHST3, GFOD1, DTD2, ZNF608, MYO1B, UBD, ZAP70, SLC38A7, MGLL, CERCAM, PNPLA7, SLFN5, FAM50A, PPL, KCNK6,
PCDHA3, RAI2, BLCAP, EHD2, PON2, CHST10, DAB2, PCDHB7, CD40, C6orf132, CDR2L, CALD1, RAB6B, PTPN21, DOK5, CFLAR, CNTRL, CYB5R1, FKBP7, DAGLB, UTRN, PPM1K, RHOBTB3, EXOC6B, TMEM214,
CROT, CPNE1, CASZ1, KIF21B, PSTPIP2, MFGE8, SOX11, SND1, C4orf33, GCH1, IRF8, ACBD3, ABHD15, NKX2-1, TENM3, MFSD11, ZKSCAN1, SYT16, MAGI3, DUSP28, NAV3, PLAAT5, TUBB2A, C5, CNNM1,
BNIP5, GATA4, ZBED2, OR2I1, LRRN2, ITGB6, FSCN2, KLF7, TSC22D3, FKBP9, RMDN3, FAT4, TUBA1A, GASK1B, ZG16B, BCL2L1, TRAM1, IQCB1, PTK6, H2BC12, CRIP2, NR3C2, SMIM10L2B, SECTM1, C1D,
ZNF655, SPMIP4, ATG2B, ANK2, EPS8L2, ZIK1, TP53I3, LITAF, VPS9D1, CLDN8, KMT2C, NCKAP5, NXN, SPTBN1, METAP2, APBA1, DCAF5, ROGDI, C1orf198, DHX58, SWAP70, RTL5, CD151, CUL7, FAM90A24,
ZMAT3, MYO9A, PAPSS2, MYL12A, SPATA20, MFSD6L, MYO1D, RIPOR1, VIT, CADPS2, AHNAK2, ABCA3, EXD2, CBFA2T2, HSPB1, KRT80, LRP10, SLC22A23, CCPG1, SGCB, SIDT1, WARS1, SPECC1L, ST6GALNAC2, RNF144B,
HCN4, AHDC1, PHACTR4, ITPKA, VPS35L, BPGM, BLTP2, MXRA7, SYT8, GBP4, TBC1D2, PRODH, GOLGA8N, GUCA2A, PTPRT, LYNX1-SLURP2, GSTT2B, AP5M1, GRN, COL21A1, PLPP1, ADRA2C, PLEKHA1, BTN3A3, GTF2A1,
KLHDC7A, SEC16A, KLHL20, FOCAD, DHRS1, PRLR, FAXC, DGCR2, TBC1D25, ENTREP2, AKAP6, SUGCT, B2M, NAGK, VWA5A, ATL3, MZF1, ARHGAP20, NAA30, HOXD4, BMP2, PNPLA2, HLA-DQB2, STAT3, EVL,
CGN, STAM2, PARP14, RELL1, RALGAPA1, JAG2, SLC16A4, KDELR3, MAGED2, IFITM10, PHKB, TRIM38, TAPBPL, EBF4, OPN3, AKAP5, TAPBP, TTLL11, LRRTM1, ANTXR2, TNFSF15, TRANK1, NFKBIZ, SETX, ZNF275,
CGNL1, GMCL1, PHYHIPL, MAPK8IP2, PEG10, PXDC1, SAMD9L, CTSB, DKK3, MRTFA, PPP1R3C, UBR1, PALM, H2BC5, TOR1AIP1, SERINC2, RGS11, UTY, CEMIP2, ZDHHC4, SPARC, MDK, CA13, PTGS2, TMEM59,
SNTA1, HOXD11, PHETA2, FGF5, STAT1, RCAN2, ATXN1, PSMB9, GLIS2, ZFP92, OSBPL7, HLA-C, TXNDC16, COL4A1, INF2, RAPH1, WBP1, P4HA2, ZNF75A, NCSTN, TTBK2, SLC35F5, MAP4K5, FAM177A1, EXOC7,
RAB2B, MAN2A2, PTHLH, TDRD10, LRRC45, DRC11, DRD1, ILK, TMEM63B, EPHA3, ANKRD29, TRIM3, RNF141, KCTD8, NID1, SOX4, SMAD6, BRINP1, ARHGEF26, GPRIN2, TMEM255B, COL22A1, SLCO2A1, ARRB1, GPNMB,
ZC3H14, RAET1L, PCSK6, ARHGAP28, ZBP1, DLL1, VAMP2, RASA4, MAMDC2, PMS2, SLC22A3, PSMA7, TOM1L2, ELOVL7, TMEM200C, RAB30, CTSE, PLCE1, FAM171A1, LDAF1, MYOCD, C14orf132, DACT1, EP300, RHOU,
ERAP1, COL4A5, SIL1, ABCA13, HMGN3, CAVIN2, OLFM2, IQSEC2, ATL1, C17orf107, FLT1, B3GNT9, VSTM2L, MTARC2, DHDDS, NPLOC4, TNFAIP8, DENND1B, NAV2, PI4KA, BDKRB2, EPB41L3, RAB14, SNX19, GOLGA8K,
SP140L, EVA1A, RABGGTA, TIA1, RGS3, CACNG4, ACP2, SLC44A5, MVP, OPTN, EIF2AK1, TBC1D8B, RPS6KA2, MAFB, RASSF7, CFH, TRIM4, HLA-E, TRPM4, USP9Y, ARK2C, SUSD2, KBTBD12, SMPD1, IRX1,
RETREG1, NDRG4, LDB2, THBD, GTF2IRD2B, TNFSF10, CDH2, MAN1B1, CAMSAP1, IQCE, ZNF462, CSRP1, LACTB2, TTC9, SYTL1, TIMP2, GNPTG, HSD3B7, SYNPO, BTN2A1, AKR1E2, NRSN2, DTX3L, RAB3B, MDGA1,
RASGRF1, CAV2, GAA, TTC21B, CTSF, B4GALT1, P4HB, MMP24OS, B4GALT4, MAGED1, VPS13C, RSAD2, CRYBG1, MYORG, NRCAM, CCBE1, ACD, GLI3, NDEL1, SORCS2, MYO1E, BAAT, ZNF18, TP53INP2, RHBDF1,
PHTF2, PIK3R1, ASL, GCNT4, PCSK1N, SAMTOR, AASS, CTNNA1, DOCK4, BCL2L13, NECTIN3, GPAT2, IFIT3, SPG11, MUC1, HERC1, ACSM3, CNOT12, SGSH, PLXNB2, FZD1, ANOS1, SAMD9, LRRC75B, ATP1B1,
FZD5, NPBWR1, SELENBP1, MYO5C, NAGLU, ITGA4, COL17A1, ZFPM2, PCDHA4, SFMBT2, DIRAS1, NALF2, MID1IP1, OLFML2A, SPSB4, STK32A, TCEA3, CTSO, KLF13, YIPF3, NCOA7, VMAC, ERAP2, SESN3, KCTD12,
DAPK1, SIPA1L2, HPN, ACTR10, SLC30A4, PRSS22, MCC, CDH11, VASN, MYOM2, SCN1B, FLRT2, SEL1L, TSPAN18, NETO1, ARMCX2, F13A1, TFEB, PKIA, SLC35B3, THBS1, SKAP1, ZNF451, TIAM2, AGER,
TDRD7, KIF26A, FN3K, CXCR4, INTS6L, BDNF, KLHDC2, SULT1E1, TMEM184A, SDC2, ATXN7L1, CASD1, GAD1, AJUBA, CDH24, C11orf87, ZNF81, S1PR3, KLHL28, TP53I11, PKP4, RGS9BP, ATP13A5, CBFA2T3, MEF2C,
COBLL1, ZNFX1, PROS1, MATN2, SLC1A4, RASGRP1, SNX18, CPA6, SEMA6D, RAP1GAP2, SLC41A2, GPR161, CTSD, APOL1, ARSD, ADGRG1, CPQ, AP4E1, LAMB3, MMP9, SPRR3, ASNS, CLIC5, EGLN3, ADM2,
IRF5, GPR176, KITLG, NHERF2, PDGFB, PARP9, ARSA, PSMB8, LGMN, SYT3, MIMS2, HOXA1, CREB3L2, HOOK3, PARVA, MYH10, GSPT2, ADAMTS14, NEO1, MPG, GARNL3, BCOR, NEU4, KIFAP3, FOXN3,
KISS1R, EDN2, TNRC6C, XPR1, ATOSA, DAB2IP, MANBA, PALLD, NPPB, ECE1, SNX25, NHLRC1, DSC3, TRIP11, PRMT2, MYCBP2, KLHL22, DMTF1, SH3PXD2B, GJA1, FUT3, FAM20C, SLC12A4, HAUS4, NCMAP,
ZNF805, LGALS9, HNF1B, POMT1, RING1, RASSF10, STOM, TMEM179, CXCL16, CAVIN1, IFIT1, SERPINB7, MOCS1, NIBAN1, COL1A1, EYA2, SH3BP5L, NOSTRIN, C1orf116, IL34, EIF4E3, CD47, GGT1, CCDC85A, HLA-F,
AHR, EVA1C, PHLDB1, ENPP5, PPP4R4, APBB2, DLGAP4, KRCC1, DMRTA2, CBLN3, B4GALNT3, TBC1D13, DST, PHF2, PPP1R14A, TCN2, PORCN, TMEM168, CDYL, PCYOX1, BTN2A2, SYT13, BLOC1S5, MPPE1, ERBB2,
KLK10, ZXDB, STRN3, ACVR1, LZTR1, ZFY, TRIOBP, TCF7L1, TRPV4, WNT5A, GRIPAP1, CPLANE1, SPPL2A, EIF1AY, TLE5, GANC, CLSTN2, ATP8B2, STARD5, COL4A3, LIMS2, SFT2D2, DSCAML1, PSG6, HELZ2,
TESC, NIPAL3, MAN2B1, ADCY9, NXPH2, SLC38A10, AP5Z1, CMKLR2, MIDN, ABCA12, SH3TC1, KATNAL1, DKK2, LGI2, CFL2, RPS4Y1, NEDD4, GSTT1, SRPX, GLRB, ZBTB38, GGTLC2, VWA2, STS, FRAS1,
HGSNAT, SLC25A23, BLTP3A, KDM6A, ARL15, ZNF195, OR2A7, FBXL5, HHAT, KDM7A, GATAD1, IFIH1, NOP9, AS3MT, CNTNAP3, ARHGAP9, HLA-A, ATP9A, CD24, SPPL2B, DUSP3, TNNT2, CDK14, CTIF, POMC,
SEPTIN8, H2AC6, SDK1, LRRC3, TMC5, NREP, ADAMTS5, MYCL, SUSD6, HSPB8, ACOX1, BAZ2B, TRIO, BDH2, ZBTB4, PDGFC, EXOC4, HERC2, DRAM1, ANXA1, IRF7, FAM171B, SPTAN1, PCDHB1, SPG7,
DUSP15, HLA-DMB, HTRA1, CHAC1, WIPF1, ANXA4, RIGI, NSMCE3, TPST1, HEXD, RAD51AP2, GADD45G, GPR137C, SHC2, CDPF1, ZFYVE26, SIPA1L3, SLC26A5, PPIC, PDE5A, ZNF106, DNM3, IRX2, EEPD1, SEMA3C,
RASGRF2, LFNG, SNRPN, FAN1, BET1L, NAPRT, PLA2R1, RABGAP1L, GAS6, TMEM98, COG1, ITFG1, HOXB13, SEMA3A, GRID1, RBPMS, SHROOM3, FBXL7, SEMA5A, PLCXD3, ZDHHC11, EEF1A2, KRTAP5-2, NEDD9, IL32,
CCDC71L, NBEAL1, ITGAV, SEC14L2, MAP3K9, CCDC184, TGFB2, TMC6, CAV1, PTPN14, DTX2, NPBWR2, SFTPA2, PGCKA1, PPP1R3F, RDH10, SPINK1, TMEM200B, TCP11L1, ST3GAL2, FAAP100, STYX, MSLN, BMP1, MICAL3,
IL20RB, UBE2M, SLC25A29, ORMDL3, RNF138, ARL2BP, SLC25A37, TUBB3, CYB5B, CHPF2, MKX, ABCC9, TSPAN12, GLS2, TLE4, FZR1, ARHGEF25, CASQ2, PCDHGA6, PABIR1, GULP1, EBI3, CERT1, PCDH7, OLFM1,
SLC38A1, APOL6, ENTREP1, LPGAT1, PIP5K1B, PDZD2, CCDC89, SLC29A4, RELB, KCNN2, PLA2G4C, PARP6, LGALS3BP, PPBP, IGF2, COPZ2, GPSM1, MAPK1IP1L, FN3KRP, ARID5B, MED15, LHFPL6, KDELR2, SDR16C5, APBA2,
SGCG, TUB, BTN3A1, FSTL3, TSPAN13, TARS3, PYCR1, FBN1, TANC1, PACS2, CNTN5, UBL3, GUSB, MICALL2, CUX1, ISL1, TRIM6-TRIM34, COL8A1, PPP2R5B, IL17RA, MMAB, DCBLD1, CARD16, TMPRSS6, TSPAN3,
SLC7A6, ZNF454, HLA-B, SLC15A2, FBLN7, KHNYN, ABLIM1, CMTM3, PRAF2, ARVCF, FLNA, JUP, FLRT3, GSN, ZNF528, TBCEL, FGFR2, OR2A42, POLGARF, H2BC4, TRIM16, NOL4L, TFPI2, BMPR2, NKX2-8,
DDX60, H3C7, MAGEH1, OAS3, STEAP2, GGT7, TP53INP1, SLC17A9, MYH14, FUCA1, SEC23A, HEATR5A, PRDM11, ABCC10, PARD3B, ATOSB, RGS18, CIRBP, BMF, PARP2, BCL11B, PRORP, PLXNA3, RXFP1, STON2,
SH3RF2, CTSS, FIGNL2, GALNT18, TSPAN4, H4C15, PNKD, ZFYVE28, SLC22A17, COL4A4, CRAT, MMP14, BMP4, COG5, CREB3L4, PIGT, TOX4, SH3BP2, DAPK2, LAMC1, HUNK, RIPK1, COL4A2, ZNF618, PLD3,
PLXNA2, MMP10, CALU, SLC16A7, SMOX, TES, ABHD4, EPB41L1, ARHGAP5, MAOA, BCAS3, FAM89B, BAMBI, LYNX1, CERS6

Down-regulated or lower (1359):
RPL26, PRRT1, SLC49A3, PA2G4, ING5, RBM15B, TONSL, ERCC1, VANGL1, SNRPF, MTDH, ARL2, RPS27, MPRIP, VDAC2, TRNT1, ATP13A1, ATP5MC3, ZNF384, ZNF605, NOB1, ZNF239, NOG, ABHD14B, LY6K,
MRPL44, LTA4H, NABP2, NDUFA9, NDUFAF2, RPS21, WARS2, RUVBL1, RPS5, FFAR4, CHTOP, STRIP1, VHL, TECR, HEATR1, PGLS, HASPIN, PTGFRN, MGST1, PRR13, PAF1, TNPO2, PRKAR2A, RBM17, ABCD1,
ANGPT1, NDUFC2, RPL41, MLF1, FRG1, ARPC4-TTLL3, PTGR3, AP1S1, RAD18, DNAAF5, PABIR2, BTBD3, FRAT2, MRPS25, NHERF1, DENND2A, SS18L2, MAGEC1, TRIM44, ZNF740, RPL6, DNAJC9, AURKB, RNF2, SRSF7,
PCGF1, DHTKD1, SLC25A12, MRPS18A, MRPL45, PLAU, KLHL18, TSHZ1, SIGMAR1, PHGDH, EXOSC10, STOX1, SEH1L, COX6A1, RPL21, RPS7, CLCN2, TBC1D1, IMPDH2, RMDN1, NOTCH2, CHD4, PBRM1, EPHB6, HMBS,
EML3, CCNI, IGFBP6, GINS1, TFDP1, FAR2, PFKM, RPL22L1, DNM1L, PRR7, ATP5MC1, NLN, AIFM1, AGO2, MED12, LAS1L, COLEC12, SEC13, IDH3B, SZRD1, GEMIN4, NOP53, ATP5PB, HYDIN, LARP1,
UQCRC1, THRAP3, CDC7, MRPS22, OVOL1, PFDN2, PPP6R1, DUSP4, BDH1, FASTKD3, PRKAG1, LTO1, DDX47, C1QBP, NME2, F12, RSL1D1, ALDH16A1, HSPA1B, CCT6A, CSTB, PSMD2, COX7B, SF3B3, PINX1,
SFMBT1, MAML1, VAV1, RIPK4, EEF1B2, KIAA1549L, ZNF300, HSF1, SMARCD2, HRNR, QARS1, GNAI2, MRPL11, PPIA, POLR2H, SVEP1, LSM3, TBC1D8, ADNP2, RACK1, CHCHD10, ANKRD28, POLR1D, ANAPC15, NHSL3,
UBE2E2, ARL6IP4, TNFRSF10D, KPNB1, RPP38, DCAF8L2, RPL17-C18orf32, RNASEH2A, ANO1, MYO18A, STK35, ZNF589, AFG3L2, RPL10A, BLMH, RPL37, SPCS1, MAGEA12, KCNC4, MPV17L2, CDKN2A, KLHL9, BRK1, NUP210, THAP12,
EMSY, PDPK1, HNRNPC, SPATA13, POMT2, PFN2, MCU, ZFP64, TPI1, CHCHD2, AGPAT5, CDADC1, YBX1, GNL3, NOP14, PHTF1, CPT1A, SRSF2, DDX51, MRPL37, NUDCD1, POLR3A, ATP1A4, SFSWAP, LOXL1,
FABP5, SSTR1, BRD1, PSMB2, AK1, DFFA, SH3BP5, THNSL2, WFDC2, CHRAC1, POLR3E, LRRC8D, FAM53C, RPS28, RPS14, CUEDC2, HDDC2, PDHB, CDCA5, COQ8A, CLPB, WDR77, TULP3, MGST2, DIS3L2,
AKR1C3, ZNF581, CLMB, PPM1L, DNAJB1, NLRP2, MYG1, PLCXD1, DDX20, QTRT1, MAPKAPK5, ZDHHC3, ARL8B, C12orf57, ZBTB12, UBR5, DHPS, ARAP3, NDUFS5, ANXA7, MRPL57, TMEM254, RPS3A, EZR, TMEM161A,
CYRIB, MRPL10, DCAF13, C5orf63, NOC2L, ETV5, LRPPRC, BARX2, LTBR, LRRC8B, MTA2, GNPDA1, DLGAP3, TFAM, FXYD5, ESD, CEBPB, TRMU, FAM110A, APEX2, CZIB, ITPK1, GPSM2, PCNA, CALHM2,
AHCYL1, HSDL2, INTS11, HNRNPL, HNRNPM, MTIF2, RPS11, ESRRA, UBE2E1, PTPN23, SAMD1, PSMC3, FBXO27, PSMD9, SF3B5, TXN2, LAMTOR5, RRP1B, RHOA, PUDP, FARSB, SACK1H, MED19, ACTL6A, ASPH,
COX7A2L, RPF1, ACY1, DCAF1, PROSER1, HSD3B1, BRIX1, SRMS, GRPEL1, PABPC1, ZBTB18, HAT1, EIF3G, PRPF38B, NME6, EED, AFG2B, ABCD3, RAN, RPS17, RORB, SCRIB, PAIP1, TRA2A, MUTYH,
CEP83, TRIM62, CISD1, RFC5, MRPL13, TSC22D1, MCCC1, SHC1, RPL3, ATP6V1C1, NHP2, LOC112694756, TWNK, SLC27A5, ARHGAP27, RPL8, TIMM21, CTDNEP1, PNPO, KCTD15, PBX2, FKBP1A, SUMF2, FBXL6, UBP1,
TPT1, DMRTA1, EIF4EBP2, TGM2, NRARP, NR2F1, OCRL, ZNF732, NKRF, CHKA, GHITM, NASP, PKN1, ZCCHC3, GTF3A, GTF2H3, PHF3, TRAP1, DBNDD2, CLCC1, CHERP, DENND6A, MAT2A, GLE1, CCDC124,
NT5DC2, SKI, PPT2, ACOXL, EMG1, MCM4, PPIF, CCNJL, SLC45A4, MYL6B, PES1, RPL27, PTK2, ACAP2, HSPA14, RPIA, TSFM, SPART, ASAP1, EBAG9, UCHL1, METAP2, PABPC4, SLC39A4, AKT1S1,
SACM1L, EXTL2, HMG20B, GALNT17, HMGB2, RNASEH2C, TKT, DVL1, UTP23, MRPS31, PMEPA1, STEEP1, PPP1R14B, RPL7L1, AKT3, EEF1G, RPS4X, PHB2, DDX54, RBFA, GNAI3, THOC3, RPS13, GALNT6, UQCRC2,
CTDP1, DDX11, LSM4, ELP6, NDUFA7, SAP18, UTP3, LTV1, STAG2, RBMX2, CUL3, GMPS, SMARCC1, ADCY8, GRAMD1B, SSRP1, PDE12, DYNC1H1, E2F5, MAVS, MRPL34, EEF1D, SOX13, RAPGEF5, CACNG8,
PGAM5, IPO8, DDX46, NCAPG2, SRSF9, ANXA8L1, MGME1, SLC35F2, SNRPA, KAT8, CMTM8, ZNF507, GDI2, IGFBP2, MED13L, TPD52L1, MAGI1, KMT5A, AP2M1, MRRF, CLUH, MYEOV, PSMB4, ARHGEF4, RPL23A,
CDCP1, DGKG, NARS2, ATP5F1B, MRGBP, VGLL1, CDC123, SUGP1, CDC37, PIH1D1, MRPL51, IFT56, ADGRL1, CALM3, ZZZ3, MEN1, PRMT1, UTP18, TMCC3, SSU72, FMNL1, PANK2, ATN1, ALAS1, CEP164,
USP13, TUBA1C, NACA, RPS12, CPNE3, SENP2, VEGFB, ITGBL1, SETD5, MRPS35, AXL, NOP56, SLITRK1, UBE2S, DAXX, ABHD10, ENSA, SF3B6, PROM2, HSPA1A, SLC5A6, TIMM23, TCERG1, SMAGP, GGCT,
ZNF317, NUP107, HTATSF1, SH3BP4, RAD23A, TPP2, LARP7, RPS9, NUDT15, RRP9, C5orf34, GTF2E2, TWF2, COIL, IRF3, APEH, UIMC1, ESX1, COMMD8, TMEM38A, AIFM2, NADK, UBL5, BABAM1, IGF2BP1,
MOK, PCBP2, RPS24, AMPD2, GRB2, SUCLG2, CERS1, RPL14, UNC5A, NSA2, PRIM1, PIK3R3, CSKMT, MAGEA9B, TRIM7, PPA1, SMG9, MAF1, DCUN1D5, NDUFAF3, TEX15, TRABD, TCF20, FIBP, STIL,
SFRP1, PROSER2, SNRPD2, WDR54, UBAC2, PARL, ECHDC1, UCK2, PSMB7, U2AF1, RBMXL1, TNK2, ZNF551, SF1, TMEM255A, ZNF768, HS6ST2, BCAR3, SLX9, RFT1, PPP2R2A, SF3A3, OAF, ETV4, SLC6A8,
UBE2F, HEBP2, UBASH3B, THOC7, WASHC5, PHF20L1, SRGN, IFT57, ZWINT, RPSA, ING1, ATG4B, KYAT3, SRSF3, MTERF3, DHX30, AURKAIP1, STIP1, ELOVL1, ST3GAL6, RPS25, EEF1A1, CACNG6, ATF7IP, USP5,
GMPPB, STRA6, RPS6, ATAD2, WDR35, SLC25A6, NOTCH3, PHC1, TMEM18, STX10, NELFCD, SPPL2A, TOMM70, MTMR14, PLEKHG4, PWP1, NSUN4, CDC42EP4, TMEM120B, ADISSP, LYPD3, MTA1, TASOR, LLGL1, VCP,
AKAP8, EXOSC4, TMA7, COQ3, ADORA1, SIX2, RPL34, PWP2, CLNS1A, YBX3, EIF5AL1, EMC3, ATP5MC2, WDR6, STK26, RPLP0, LPCAT3, WDR74, CMAS, DLST, NCBP2AS2, CDCA7L, RPP25, KHDC1, DYNLL1,
MRTO4, ATP5PO, MSRA, FASTKD4, TMBIM6, AIRIM, E2F4, TSPAN14, UGT1A10, GTPBP4, EIF5, BCAP31, EXTL3, UBXN1, INTS4, GTPBP3, DPH5, MANSC1, MRPL20, PRDX5, RPL15, SLMAP, RPL4, POLR1E, MRPS27,
TOMM6, SNX7, CCDC66, INCENP, MRPS26, TMED8, KLC1, TBC1D31, PEX7, MCCC2, CMSS1, SLPI, SULF2, TASP1, HNRNPF, FAM170A, ZNF558, DOK3, VASP, ATP5PD, CSF1, LRRC8E, B4GALT5, MCM10, TIMP3,
CLDN7, RPL19, GABRE, ALDH3A2, NAA40, RUMY2, GET3, SH3RF3, AKT2, GADD45GIP1, KXD1, COASY, FBL, TUSC2, JRK, RNASE3, RPL30, FAM174B, SLC25A39, EMC2, RPL7A, RABL3, C19orf53, RPL38, WDR53,
NIFK, ANXA11, SUCLA2, DVL3, QPCT, NME1, ZNF621, EIF4EBP1, KCTD6, HMGA1, SOX12, TRMT10C, SNRPE, XRN2, NAA20, MACROD2, DNAJC14, TTF2, PASD1, PRPS1L1, PPP1R12C, MRPS14, HPRT1, BRI3BP, COX6B1,
RNASEH2B, MRPL48, SUPV3L1, RHOC, ADAMTS12, MAP2K7, NPIPA2, CDK1, MAP2K3, NME4, PPT1, NDUFA10, TMEM258, RPL7, TAF4, EIF3L, KDELR1, CTDSPL, PFDN5, PPAN-P2RY11, EEF2, PMPCB, VPS72, PRPF38A, COX6C,
MAGEA3, SATB1, ERRFI1, SPRY1, RPS2, PTGES3, TAF2, LETMD1, ACP6, IL4R, SOCS5, HACL2, RNF220, NUP85, CSDE1, PHB1, RPL26L1, EXOSC7, UQCRFS1, PPP1CC, ATP5PF, EIF4B, CFAP68, ATOX1, FAM131C,
NDUFA3, UPF2, PRPF19, CIAO2B, PRDX1, NDUFV2, PRDX2, KRTAP11-1, SUCLG1, ENTPD6, AAMP, SSBP4, CLASRP, HSP90AA1, BCL2, MYC, BAG2, SLC16A5, RPL32, RPL35, FCF1, MAGEA4, UBXN11, SLC18B1, AGAP1,
XAB2, PGM1, PLEKHA2, NT5C, DNAJB12, ELF4, SNRNP35, RPL28, FBXO45, NPRL2, REEP4, NEK3, TRAIP, DMKN, SYTL3, PSIP1, RAD54B, EIF2B5, CNOT3, KIF7, CSAG2, TMEM39B, RPL18A, BACC1, GRIN2D,
CDCA3, IL18R1, PPIH, ELOF1, APPL1, IP6K1, DHX33, THRB, NPM1, RPS16, CDK2AP2, UBE2J2, MLEC, PLPP2, ATP5F1E, ALG3, PIR, RPS15A, FUZ, RPS15, EP400, SLCO4A1, MCM8, SWSAP1, ANKRD27,
MARK3, MRPS15, POC1A, PSMA2, IFT88, THUMPD3, SETD2, NCKIPSD, PPM1J, ZNF473, SHMT2, KDM2A, CPAP, RTCA, GART, FAM25G, HDAC2, TTLL12, SACK1A, VDAC1, ARL17B, KDM4A, ENY2, ERI3, NDUFAF7,
UBE2I, GCLM, UBE2V1, SUDS3, LMNB1, MRPS5, PPARG, SLX1A, CLMP, AP3M1, ATXN7L2, NR2F2, ECSIT, CSAG3, ETF1, HYI, SRCAP, RPS23, HADHA, SOX15, CMTM7, MAGEA2, LARP4B, MTMR1, C11orf98,
YARS2, PTDSS1, ISCU, NUP37, COA7, HERC4, SNRPG, ACP7, GLOD4, MIX23, PSMA7, RABGGTB, WDR43, MSL3B, ADCY6, NDUFS6, SLIRP, TSPYL1, THAP4, DDX39A, PEBP1, CCNB3, DCLRE1B, BCAS2, CIP2A,
NUDT5, MECOM, UTP11, PTPN20, CCT7, PGAM4, MRPL49, DRG2, RPL36A-HNRNPH2, RPS10, ECD, NONO, ATG7, RAD52, PPP4R3C, WDR82, EIF3H, GATA3, PARG, TRA2B, TIMM10, RPL36, PPHLN1, ZDHHC5, TATDN1,
RPL5, RPL23, FASTKD5, GFUS, FAM216A, MRPS17, MRPL16, BCL2L12, CRTAP, UQCRH, WRAP73, TRMT112, POLR2K, CNBP, SIM2, SEC24C, HIGD2A, RAB43, CAMKK1, PEX5, LDHB, SERPINF2, C8orf74, EPHX3, EIF3M,
CCNG1, ANAPC5, ACADM, RPS27A, DERL1, CYB5A, GRWD1, UBXN10, CSNK2A2, RIPK2, RHOF, VIRMA, TRMT61B, MAN1A2, TGFBR3, SP2, RPS20, MRPL4, CMC1, EIF2B2, ZNF614, EIF3I, POMGNT2, SLC23A1, SNRPB,
PCBD1, RPL37A, LRCH3, LRP12, ALG8, ABCC2, NOP16, MAGEB16, U2AF2, GDA, ORAI1, WBP11, PALD1, ZNF22, ADORA2B, CCDC51, EIF1B, RPL18, KAT5, IRS2, RAB20, CDK2, ZFP36L2, AHSA1, TMEM69,
MTFR2, STOML2, TTLL4, TRIR, TOMM22, NSMCE2, RBSN, RCC1, FAU, MAP7, WASHC2A, SCAMP5, PFAS, PUF60, GNL2, NAA25, RPAP3, MRPL38, DNAJC15, PDHA1, SPRED2, VPS51, UBA52, PRMT3, GJD3,
CCNQ, LAPTM4B, PPP1R16A, SLC25A5, ENO1, HEXIM1, MAPK13, POLD2, MTFP1, NKTR, ARHGAP10, ILKAP, NDUFAF4, FAM32A, MDN1, LINGO2, GRAMD2A, CDCA7, MRPL14, CCT8, RTL8A, METAP1, PUS1, MRPL41, DNAJC21,
SUGP2, TAF4B, PTPRF, FRMD4A, PSRC1, RPS8, TIMM8B, EIF4G1, PARS2, EWSR1, KIF22, PRR5L, EIF2B1, RAD21, TBX6, WDR83OS, GRK2, PALS2, HDAC1, NAV1, BHLHE41, POLR3F, NUMA1, COA4, ATXN7L3,
TIRAP, TARS2, EXOSC5, ST6GALNAC4, ACSS1, TCIM, MGMT, ASPHD1, DBT, SLC6A6, EXOSC9, PSMA5, WDR20, TRIB2, FAM90A1, MRPS30, AAAS, MRPS16, NOL12, PPP1CA, MAPKAPK3, ILF3, TMEM231, OXNAD1, C12orf43,
TIMM13, TADA3, ISYNA1, RAB29, MRPL58, RPL29, MLH1, NDUFB9, PCDHGA5, C1GALT1C1, NIT2, MRPL40, RPL39, DYNC1LI1, GAPDH, SAAL1, UQCRB, HBS1L, ZNF180, GNL3L, MAGEA6, EIF3D, SDHA, RPL36A, ZNF385A,
UNC13D, GMEB2, HNRNPA1, RPS3, LLPH, RNF139, MEOX1, RPL11, SNU13, ATPAF1, RAD54L2, NR2F6, TAC4, BTN3A3, FANCD2, ARIH2, NSD2, SDHB, NR0B1, LIMD1, BAZ2A, FOXO3B, BOLA2-SMG1P6, DAND5, MLST8,
RPL13A, CHML, ZNF7, ALKBH2, SIN3B, TNNT1, RPL35A, SLC25A3, ETHE1, ATP5F1A, COX7C, RBBP7, TAMM41, OLA1, PAICS, TRMT11, NAA38, AUP1, PPIE, GLB1L2, RAD54L, AGL, PITRM1, EIF3E, MKRN2,
RAB35, PRPF31, TCOF1, CHST11, DDX41, SARS1, FBXW9, SLC45A3, IFRD2, COPZ1, TIAM1, TSEN2, DHX34, QRICH1, COX7B2, NCAPH, MBOAT7, SLC9A8, NIPSNAP2, MYO9B, CISD3, INTS8, FEN1, TBC1D4, CCT2,
SYMPK, CHPT1, CCDC12, NEK4, USP19, CYP27C1, SCAP, PDCD5, RNASEH1, SFXN4, GALNT14, RPS19, UTP14A, DNTTIP2, RBIS, IQSEC1, MRPL1, KCNH8, TXNL4A, CNOT10, NRDC, ATP5F1C, EBNA1BP2, NFE2L3, CENPN,
ZNF703, DHX37, IGF2BP2, LBR, RPS18, LAMA4, RPL27A, KIF15, RSL24D1, DELE1, TRAF7, NR1H2, PYDC1, HNRNPAB, MICB, CSAG1, B3GNT3, PHF14, RPLP1, NDUFV1, ABLIM3, AFAP1L1, FBXO41, TRMT10A, EBPL,
NCBP2, ZNF706, IQCC, ZNF721, RAB8A, GSTO1, AIF1L, TOP1MT, KIF2C
